Organism: Homo sapiens
Source: Enrichr library RNAseq Automatic GEO Signatures Human
Set type: genes differentially expressed between conditions of a GEO RNA-seq study

Up-regulated or higher (250):
ATP1A2, FAM162A, BNIP3, CD9, PLP1, FDFT1, PRRX1, DLGAP3, PHC1P1, PPFIA4, RP5-1022E24.6, FASN, WWC3, ADM, HLA-DPA1, P4HA1, GRAMD4, CD22, CERS4, HLA-DOA, GSE1, SSBP2, ADARB2, VEGFA, CYFIP2,
MSMO1, CA11, HIVEP2, INSIG1, KDM4C, ACY3, NSFP1, KLHL24, CIITA, PLOD1, TCAF2, LINGO3, SCD, RIPOR2, TUNAR, SCN3A, BHLHE40, EGLN1, MICAL2, YPEL3, TRANK1, DENND1C, HMGCS1, SLC2A3, POFUT4,
CARMIL2, SRCAP, TBC1D30, N4BP3, RPL12P16, RP11-411B6.6, AFF3, MYO1G, ITPR1, RP11-159H3.1, PLS3, LSS, SLCO4C1, PDK1, GADD45B, CYP51A1, BIRC3, PCSK1N, BTBD8, AEBP1, MVK, GUCY1A1, LDC1P, DCHS2, COL4A1,
PEG10, ABTB3, MELTF, PMEPA1, BTG2, GUSBP9, AL513122.1, KMT2E, LCN10, RP11-632K20.7, NPHP3-ACAD11, RAPGEF4, SHANK1, LCK, KLF8, PPP1R15A, KAT6B, HK2, HLA-DRA, PAM, ZAP70, FADS1, RP11-195E2.2, BHLHE41, HSPA6,
ZFP36L1, BTNL9, PLAC8, DDI2, H3P6, HLA-DMA, HMGCR, PTPRE, SPRY1, STC2, CAMK2A, HSPB7, SMG1P1, NDRG1, OGN, PLD1, S1PR2, IRF4, SH2D4B, STARD9, RGS2, ANKRD37, TNS1, NR4A2, HLA-DQB1,
TNFRSF4, SYVN1, HLA-DPB1, MNMIP1, LTBP2, PDPK2P, TCF4, RP11-438J1.1, TMEFF2, PPFIBP1, LPIN1, NR4A1, FCMR, CD86, GBE1, MYLIP, IZUMO4, HSH2D, APLP1, RP11-1319K7.1, PCDH9, SERINC2, MSI2, PLOD2, RERE,
SLC2A1, GRID2IP, VENTX, GOLGA6L5P, RGS1, RAB17, FRZB, RASGRP1, SLC9A7, FNBP1, SYTL1, KDM3A, CXCL8, NLRP1, CNTFR, CFAP251, DAPP1, PAG1, STAG3, ZNF395, PHACTR1, GAPDHP29, KDM6B, SREBF2, GPR146,
FBXL16, SULF2, CABLES1, PTPRK, DHCR7, NCKAP5, ANGPTL6, SQLE, LRRC14B, LDLR, HLA-DMB, CD300A, ADARB1, BAHCC1, SNAP25, DHCR24, CAMK2D, METRNL, OTUD1, CLCN6, SGK1, P2RX1, IGLL1, CAMK2N1, ALDOC,
RETREG1, BNIP3L, NR2F1, RHPN1, MT3, FADS2, CPE, PTN, AK4, AC096949.1, MMP2, CD79B, CP, TMC8, WHAMMP3, ZNF436, TEC, CXCL12, SMG1P3, PFKFB4, LRRC32, LCN6, GCNT1, PKD1P5, IFITM1,
HAMP, AC090094.1, LRIG1, MMP10, SLC16A3, PSD3, ZNF160, KIF5A, RP11-958N24.1, PPP1R16B, CHI3L2, LGALS9, RORA, CST7, ENO2, DDIT4, CIART, SPARCL1, YPEL2, MAF, BACH2, KIF1A, COL6A2, NECTIN1, MMP3

Down-regulated or lower (250):
AC004057.1, AC005229.5, AC006445.6, AC006539.2, AC016712.2, AC064850.4, AC068137.13, AC092569.2, AC092573.2, AC104076.2, AC108039.1, AC110615.1, AC114755.4, ACHE, ADISSP, AF131215.1, AHCYP7, AKR1C6P, AL513523.1, AL513523.2, ALAS2, ALOX5AP, ALYREF, ANP32BP1, ANP32BP3,
ANXA1, AQP1, ARPC1A, ATP5F1AP7, ATP5F1BP1, BANF1, BOLA2B, BRD7P5, C1QBPP2, C1QTNF12, CA1, CA2, CBX3P4, CBX3P5, CCT5P1, CD34, CD63, CDK2AP1, CENPW, CITED4, CLUHP6, CPNE2, CPZ, CSRP2, CTC-398G3.2,
CTD-2061E19.1, CTD-2122P11.1, CTD-2369P2.12, CTD-2545M3.6, CTSE, CYBB, DEFB1, DMTN, DTYMK, DYNLL1P3, EEF1A1P10, EEF1A1P12, EEF1A1P15, EEF1A1P16, EEF1A1P27, EEF1A1P5, EEF1B2P2, EEF1DP3, EIF2S2P4, EIF4A1P10, ELL2P1, FCF1P4, FEN1P1, FKBP4, FST,
FZD8, GIPC1, GNG11, GPX1P1, H2AC18, H2AZ1, HBB, HBG2, HINT1P2, HMGB3, HMGB3P11, HMGB3P31, HMGB3P6, HNRNPA1P43, HNRNPA1P74, HNRNPA3P2, HNRNPH1P3, HNRNPLL, HSP90AA5P, HSP90AA6P, HSPA8P14, HSPD1P1, HSPD1P3, HSPE1P9, IRX5,
KIF25, KIT, LGALS1, MALSU1, MANF, MDK, MT-ATP8, MT-ND1, MT-ND2, MTHFD1P1, MYL6, NACA3P, NDUFB2, NDUFS5, NME1, NPM1P30, NPM1P43, NPM1P49, NPM1P52, NPM1P8, NUCLEOLINP2, NUTF2P7, NXPE4, PA2G4P1, PA2G4P2,
PABPC3, PAQR9, PARP1P1, PDZK1IP1, PKHD1L1, PPIAP22, PPIF, PPP1R14B, PRMT1P1, PSMA7, PSMC1, PTBP1P, PTGDR2, PTMAP2, PTMAP8, RANBP1, RANP3, RANP6, RBBP4P2, RCC2P4, RHAG, RHCE, RP1-146I3.1, RP1-22N22.1, RP11-1012A1.7,
RP11-109P14.8, RP11-164H5.1, RP11-166J22.1, RP11-204K16.1, RP11-214N15.5, RP11-28P17.3, RP11-296A18.5, RP11-313E4.1, RP11-329A14.2, RP11-343B5.1, RP11-347C18.1, RP11-364L4.1, RP11-369G6.2, RP11-384B12.2, RP11-388B24.4, RP11-417L14.1, RP11-429H5.1, RP11-452K20.1, RP11-452N17.1, RP11-490K7.1, RP11-512F24.1, RP11-51O6.1, RP11-538P18.1, RP11-543E8.2, RP11-641C17.1,
RP11-697N18.1, RP11-813P10.2, RP11-85G20.2, RP3-339A18.3, RP3-352A20.1, RP3-406A7.1, RP3-486I3.4, RP4-580O19.2, RP4-655L22.4, RP4-775C13.1, RP5-836E8.1, RP5-837J1.1, RPL17P20, RPL17P51, RPL18P13, RPL19P14, RPL24P4, RPL29P24, RPL31P11, RPL36AP6, RPL3P2, RPL4P3, RPL4P4, RPL5P29, RPL5P8,
RPL7P5, RPLP0P11, RPLP0P6, RPS16P9, RPS17P2, RPS19P1, RPS23P7, RPS3AP22, RPS4XP6, RPS8P3, RPSAP11, RPSAP28, RPSAP31, RPSAP53, RRM2P3, S100A11, SAMD14, SAPCD1, SELENBP1, SERBP1P3, SERBP1P6, SLC25A5P8, SLC4A1, SMYD1, SNAI2,
SNRPG, SORBS2, SOX6, SPR, SPTB, ST7, STRA13, SULT1A4, SUSD4, TBCB, TMCC2, TMOD1, TMSB10, TRIM10, TUBB3, TUBB4BP2, TUBB4BP7, TUBB6, TUBB8P9, UBBP1, VANGL1, VWF, WLS, ZACN, ZFPM1

Set: Blasts Retrieved Nervous Spleen GSE135113 1
Study: GSE135113
